Organism: Homo sapiens
Source: Enrichr library Disease Perturbations from GEO
Set type: genes differentially expressed in disease samples or models against controls
Resource: http://www.ncbi.nlm.nih.gov/geo/

Up-regulated or higher (306):
ABCB4, SCN2A, RFX6, PDE11A, RNF183, OR51E1, LRRIQ3, ASPHD1, HNF1A-AS1, H4C2, CLRN3, RFPL2, SCGB1D2, SCG2, IBSP, JSRP1, KCNMB2, MAGEA9, MUC13, AKR1C4, CDCA5, KIF5C, PRL, NKAIN2, GUCY2C,
HOOK1, ONECUT1, FSTL4, PDIA2, KCNK12, ISX, FAM111B, BUB1B, BEX2, LOC389834, ACTL8, RMI2, PROX1, DACH2, HOXB9, PHF21B, LOC100506125, ASPM, CTXN2, H4C13, CGA, TM4SF4, SYT1, GJB1, SLC38A3,
CAMK2B, GALNT8, FANCI, TEDC2, POLQ, CACNA2D1, AMBP, GDAP1, CEP15, NUF2, MIR924HG, CDH2, NPPA, IGF2BP3, CDH7, DPP10-AS1, TMEM184A, RASSF6, SPINK1, LOC102724631, PROC, UBE2T, LOC100507460, MAD2L1, SLC38A11,
TM4SF5, NEFL, TMED6, H3C14, CALCA, PBK, TYMSOS, HEPACAM2, HOXD8, GLYATL1, RAB3C, SPP1, CHGA, UGT8, DDC, MEP1A, SCN3A, NETO2, AGMO, PLPPR1, NKX2-2, GABRA2, SSUH2, UCHL1, KCND2,
CDH18, VIL1, GINS2, QPCT, A1CF, COCH, RAD51, SKA3, AGT, RGS17, HOXB6, MYEF2, BIRC5, FLJ38379, UBD, HMGB3P1, CENPK, MNX1-AS1, STXBP5L, GLDC, GAD1, NEFH, ASPNAT, DDX25, KIF14,
ERLN, NEK2, H1-5, APOBEC2, HOXB8, H4C3, FLJ40712, ATAD5, PEX5L, TRPM8, NCAPG, NR0B1, LINGO2, DNAJC12, LINC00926, BUB1, POU4F1, DLL3, ABCA17P, E2F7, OLFM4, ARG2, KREMEN2, LOC100506098, VWDE,
MLLT11, LRFN2, TNFSF11, LYG2, HOXB5, KLK12, BFSP2, UNC80, BEX1, RNF186, NELL1, CHRNA5, KIF25-AS1, OGDHL, SOAT2, GCNT3, KRT40, EPS8L3, PRDM13, GC, NKAIN1, FAM169A, GNGT1, LOC399815, B3GALT2,
GRIN2C, CRYBA2, TSACC, FAM3B, SRRM4, ZP1, RPS6KA6, CENPA, E2F8, SERPINA10, VCY, KCNJ6, APOA2, INSM1, NEUROD1, F5, FANCB, SLC18A1, DPEP1, CDCA8, PPP2R2C, CELF3, OCIAD2, VCX, LOC100422737,
MEP1B, DAZL, ESCO2, OIP5, CPLX3, PIMREG, MMP11, NDC80, SCG3, BTBD16, PFDN4, PROM1, SVOP, DEPDC1, SMIM22, TTR, NUP62CL, DPP10, CALB1, TTC32, CKS2, PTPRN2, CENPF, RIMBP2, SCG5,
CLSPN, MMP12, LINC02901, RDM1, VCX3A, TMEM89, LGSN, PCSK1, LGI2, BSN, KRT24, LOC145837, CASC9, SPATA16, DUXAP8, RET, OR51E2, COL11A1, MYT1, RIMS2, ANKS4B, CHGB, MIR7-3HG, PDZK1, NOL4,
DEPDC1B, STRA6, SYT4, SACK1F, SCGB1D1, PAEP, EEF1E1, BCL2L10, SEC11C, KCNJ3, SYT13, PKIB, NEURL1, RHOXF2B, GABRB3, CHEK1, KCNH8, GJC3, MND1, SLC25A21, ST8SIA6-AS1, APOB, FBXL16, TTK, RNF212,
RIPPLY2, ERCC6L, RAB3B, NSG2, ONECUT2, PTPRH, MLIP, ANXA10, RUMY4, H4C4, ANXA13, DUSP13B, HOXC9, LOC100505938, POU6F2, ASCL1, AUNIP, ST18, LIPC, CD24, LOC100130741, TMEM178B, CXXC4, CFHR4, PLAAT1,
CDX2, CFAP92, F2, TERT, TPH1, CEP152

Down-regulated or lower (294):
MAOB, ADGRG6, LMO3, ZBED2, SLC2A3, LINC00472, LPL, CSTA, CA4, APOBEC3A, CDHR3, CDO1, C7, TLR8, ENTREP1, MUC15, IL1B, RSPO2, GPRC5A, ADH1C, IFI44L, IFIT1, NPR1, NTF4, P2RX7,
SOSTDC1, RASGRF1, MYOZ1, NFKBIZ, TACSTD2, AR, VIPR1, FOLR1, ANKRD1, KRT4, LYVE1, MT1M, PTGS2, ZNF423, CAMP, HAS1, WNT3A, HMOX1, L1TD1, ADGRB3, CSF3, LINC00968, EDN1, CCBE1, ADGRE1,
CLMP, FEZ1, KLK7, FLVCR2, CCN5, ANGPTL7, AARD, SLC47A1, ANOS1, NAP1L2, IL13, IL1A, CCL17, PLA2G4A, CLDN23, CXCL3, ARHGAP31, CA2, LPAR1, ANXA8L1, WIF1, ATP1A2, TNNC1, MAP3K8, PROK2,
IL6, CWH43, GADD45B, VEGFD, MSLN, HDC, CAVIN2, LOC100128164, BMPER, ADRB2, FPR2, SELP, ICAM4, HOXA4, S100A12, IFNAR2, LOC286191, ANXA6, HCK, CSRNP1, SUSD2, GREM2, AQP4, CX3CR1, PRKAR2B,
DNAH10, ECEL1P2, DSEL, ITLN2, STARD8, MAMDC2, CAV3, S100A8, CPAMD8, PENK, PTGER2, PKNOX2, FXYD1, THBD, CH25H, CAV2, CXCR2P1, TIMD4, CSF2RA, KCNQ1, DNASE2B, STAC, HCAR3, HACD1, PPARG,
ARRB1, FHL1, SERTM1, HBEGF, CHRDL1, SGCG, EREG, ADAMTS8, ADRB1, TLE2, DAW1, CLC, BMP2, GPC3, PI16, COLEC12, PLBD1, CT45A5, SCN2B, HRCT1, SLC22A3, SLC26A9, SCEL, HOATZ, PCOLCE2,
C3, HLX, CFD, HPGDS, MED18, BTNL9, GASK1A, ICAM1, AGTR2, RNF125, JAM2, CLIC3, RERGL, ADH1B, GHR, S100A4, TMT1A, MYOC, AJUBA, DMBT1, MAL, APOBEC3C, FAHD2CP, PPP1R17, TSLP,
SLN, MME, RAMP2, CLIC5, RSPO3, MFAP4, DEFA4, CD36, HSD17B6, GJA5, PRG4, ACTN2, DEFA3, SCN4B, ARG1, ACADL, BTNL8, ADRA1B, PWWP3B, IQCN, DCN, CEACAM6, STX11, CD69, SRPX,
ABCA13, SLC24A4, CYP4X1, ANXA1, OASL, HPGD, XIST, NPR3, OSR1, LOC100130417, CIBAR2, DIO3, ACKR1, SEC14L4, CAV1, NXN, SORCS2, ROBO2, ELMOD1, CFAP52, PPBP, LOC100506699, MT1E, KRT75, SFTA1P,
PPP1R15A, CDH19, AOX1, CXCL2, MYCBPAP, SLC6A4, IFI27, EPAS1, ABCG2, CYTL1, PLCXD3, MRC1, ADORA1, AGRP, EMP1, CT45A1, MT1JP, MYH2, PDE4A, PIGR, DPT, FOLR3, CYP4B1, TMEM100, CA3,
ITLN1, OGN, TRIM63, FERMT3, CFAP100, HBG1, STMND1, CYP27A1, ACSBG1, GDF10, UBASH3B, CNRIP1, CCN1, CHI3L2, CHIA, TEK, AGBL1, CCDC85A, AADAC, ARHGAP44, EPB42, OAS2, DIO3OS, LAMP3, IL33R,
TMEM200B, TSPAN7, CNTFR, GPX3, SMAD6, TMEM71, ANKRD29, SEMA5A, DYNLRB2, NOSTRIN, PNMT, SRD5A2, ANXA3, FGFBP1, EML1, HSPB8, SELE, PPM1M, P3H2

Set: large cell neuroendocrine carcinoma DOID-0050872 human GSE51852 sample 733
Study: GSE51852
